Organism: Homo sapiens
Source: Harmonizome dataset CM4AI KOLF21J CRISPRi Gene Perturbation Atlas
Set type: gene perturbation
Association: gene-gene perturbation associations by differential expression of gene A following perturbation of gene B
Measurement: gene expression by RNA-seq

Increased expression (230):
CST11, TNFSF15, RASSF10, SKOR2, OLIG2, ASB17, CIITA, ASPA, CCL3L3, TAL2, OSGIN1, PCDHB1, TSGA13, CD6, PDE6C, CEMP1, MS4A4E, GPR55, BSND, CD19, ADRB2, MUC6, GIMAP5, SLC9C2, F7,
TMC8, GYS2, MPP4, THEMIS, PRR29, LVRN, STEAP4, TLDC2, BTBD16, MRC1, MISP, GNRH2, TNFRSF9, PCDH8, TDRD9, MS4A18, OR7A17, CRX, PHYHIPL, CX3CR1, CCDC38, GRM6, LAPTM5, DEFB109B, UGT1A10,
WDR64, MYL10, ARMCX5-GPRASP2, GATA5, SPMIP1, HNF1A, BEST3, COX8C, IQCF3, TMIGD1, ALX1, GREP1, TMEM238L, TMEM272, MEIOSIN, H3-5, SELP, CES4A, ARC, CD300LF, TAS1R3, FGFBP2, IL1R1, CLEC3A, TNFRSF14,
CLDN9, C5orf52, SLFN14, IL36G, ERAS, FPR1, RAET1L, MAG, CLIP4, GOLGA6L4, VCX3B, RGS21, SBSN, S100B, APOBEC4, MIP, TLR1, ULBP1, OLAH, NDRG1, CHTF8, TBC1D10C, POF1B, CEBPE, KCNN4,
CHI3L2, LCNL1, KISS1, CCDC152, ITGBL1, PCDHGB2, CRYBB2, PCDHA13, KLK7, CHRNA1, PTGDR, ALOX15B, WNT7A, HCRT, GOLGA6D, CYP4F22, CPA5, CAMK2B, KLF1, TRIM50, RANBP3L, DGCR6, NOX3, CYSLTR1, DRD2,
SHISA8, KCNS1, GRK1, DQX1, SVOP, SAMD5, CD22, LIMS3, LRRC31, LYZL1, GPR149, AOC1, LMX1B, OR14A2, MROH2A, FKBP1C, C22orf31, GOLGA8N, GALNTL5, OR6B1, CFB, ITGAM, DUOXA1, BCL2L15, CA5A,
ITGB7, FAM25G, NT5DC4, TECRL, NUTM2A, GH1, PLA2G12B, TMEM31, CD80, GPR62, SLC6A20, CTSF, SLC31A2, TAF13, MAP2K4, B3GALT4, CACNB3, MAPK4, ANKRD36C, CXCL5, SLC2A1, VMA12, ZFP1, CAPRIN1, COP1,
GREB1, PPP4R2, MLANA, ELMOD1, IKZF3, PARVG, CPLX1, INSL6, PGBD4, TRAPPC2B, CCDC92B, FOXK1, HELZ2, MGAT2, ST6GALNAC3, TACC1, FAM216A, CAMK2D, NCAM1, TPPP, IRF2-DT, FKBP10, ADK, ZEB1, ZNF892,
TTC17, MFSD12, PLD6, MS4A12, C6orf89, MRPS23, SEMA3D, TNFAIP1, PCYOX1L, OARD1, ZBTB24, RYR2, EPCAM, CRMP1, MMGT1, DNAJC10, SYAP1, KCNIP3, MRPL40, CSPP1, ZNF189, CERS1, GOLGA3, ZNF586, MAGOH,
TMEM179B, LGALS4, COPS4, DUOX1, DOCK10

Decreased expression (107):
PLA2G10, CDC23, SLC17A7, GDF5, GP1BA, SULT1C4, PRSS53, PCDHGC4, CHRFAM7A, CCDC154, FAM131C, CHAD, DUSP8, NHLRC1, CNTFR, GABRG1, TNFRSF13B, SHBG, LIPH, ACSL5, BMP2, ERN2, FGF20, AADACL3, OPTC,
ABLIM3, ATP13A4, C1QTNF12, GAPDHS, CRYBA1, KRT222, ANKRD65, GABRR2, ZNF575, SGPP2, IDO2, MYOC, CYP7B1, MIMS2, NINJ2, CSKMT, CATSPERQ, EFNB1, FAM13C, APOBEC3G, OPLAH, MTNAP1, A4GALT, ADARB1, TMSB15C,
MAGI1, MARK2, ARHGAP35, IKZF5, EIF3C, KANSL2, DYRK3, ZNF488, PHACTR2, CBY1, ZNF277, FOSL2, PPP1R3D, GTSF1, SLC13A5, TNFRSF18, CCDC184, LHX6, PAH, BNIPL, PNMA3, MAP3K4-AS1, ISYNA1, MRM3, SP110,
CNTNAP5, LYPD1, ARHGEF6, CENPVL3, PNMA6A, ETAA1, LAMC1, PLEKHA6, ABHD15, DRC1, TRPC6, CCDC175, PGLYRP1, ZNF600, WDR26, CD8B, ABI3BP, MEX3C, MPHOSPH9, HGS, ZNF506, PIGB, RSBN1, KCNH5, OXSR1,
DPPA2, ORAI3, POFUT4, SF1, OMG, ABCB10, IL4R

Gene list: UTF1
undifferentiated embryonic cell transcription factor 1.  (NCBI Entrez Gene Database, 8433)
